Gene list: 15(S)-15-methylprostaglandin E2-7526
Species: Homo sapiens
Database: Harmonizome dataset CMAP Signatures of Differentially Expressed Genes for Small Molecules
Set type: small molecule perturbation
Association: gene-small molecule associations by differential expression of gene following small molecule perturbation
Measurement: gene expression by microarray

Increased expression (100):
GPALPP1, MKLN1, ERN2, IL6, VEGFA, NCOR2, SCD, SMURF1, FAAP24, AQP3, SIRT3, TOX4, CDC37L1, FUT4, TRIM29, PCDHGB5, KDM7A, ATP2C2, MAP7, MRPS12, HCFC1R1, SLC19A1, DHX35, OASL, AKAP12,
CD55, EVI5, TNFSF15, PRUNE1, SS18, PCYT2, KRT17, DGCR2, STC1, ITGB4, IFITM1, CTH, DHRS9, PLXND1, CYB561, PTGS2, ASB7, RGS4, THBS3, WDR1, CEP43, LOC100127972, NID1, CPT1A, ASH1L,
MAX, SLC39A8, ADAMTS1, PPT2, ECE1, TMEM259, METTL25B, CXCL3, TGFB2, DMBT1, BRCA2, FBXO38, LSS, PDK1, OTUD4, SNX13, COPE, ATOSB, CLN8, HLCS, OAS1, MTAP, PPP4R3A, KRT6B, SNAPC2,
TRAF4, MIA2, ANTXR1, TDRD3, SULT1A2, TOB2, SERHL2, IL11, STK17B, C1orf116, BCL2L1, TMOD3, ZDHHC14, GALT, PTGES, ITGB1, RARG, NFYA, PTPRN2, PGK1, NEDD9, HBEGF, XYLT2, KRT6A, TBCD

Decreased expression (95):
- ZNF362 (zinc finger protein 362)
- SCG5 (secretogranin V)
- CTSK (cathepsin K)
- RNF43 (ring finger protein 43)
- LGALS4 (galectin 4)
- CA9 (carbonic anhydrase 9)
- CDKN1A (cyclin dependent kinase inhibitor 1A)
- NDRG4 (NDRG family member 4)
- TCN1 (transcobalamin 1)
- ARHGEF1 (Rho guanine nucleotide exchange factor 1)
- BCL9 (BCL9 transcription coactivator)
- RNPEPL1 (arginyl aminopeptidase like 1)
- ARHGAP10 (Rho GTPase activating protein 10)
- SNHG3 (small nucleolar RNA host gene 3)
- LRP5L (LDL receptor related protein 5 like (pseudogene))
- ZNF573 (zinc finger protein 573)
- MRAS (muscle RAS oncogene homolog)
- OLFML3 (olfactomedin like 3)
- ZNF74 (zinc finger protein 74)
- RIPPLY3 (ripply transcriptional repressor 3)
- LRRC61 (leucine rich repeat containing 61)
- DNMT3A (DNA methyltransferase 3 alpha)
- NHERF2 (NHERF family PDZ scaffold protein 2)
- SH3TC2 (SH3 domain and tetratricopeptide repeats 2)
- MMP17 (matrix metallopeptidase 17)
- TMEM53 (transmembrane protein 53)
- CATSPERZ (catsper channel auxiliary subunit zeta)
- OTUD3 (OTU deubiquitinase 3)
- FCHO1 (FCH and mu domain containing endocytic adaptor 1)
- PLXNB3 (plexin B3)
- TUBB2B (tubulin beta 2B class IIb)
- USB1 (U6 snRNA biogenesis phosphodiesterase 1)
- PALM (paralemmin)
- CHST5 (carbohydrate sulfotransferase 5)
- PHKG2 (phosphorylase kinase catalytic subunit gamma 2)
- HIRA (histone cell cycle regulator)
- GABBR1 (gamma-aminobutyric acid type B receptor subunit 1)
- WRN (WRN RecQ like helicase)
- CTC1 (CST telomere replication complex component 1)
- PCOTH (prostate and testis expressed opposite C1QTNF9B and MIPEP)
- IL12A (interleukin 12A)
- USP19 (ubiquitin specific peptidase 19)
- SMO (smoothened, frizzled class receptor)
- PTPN6 (protein tyrosine phosphatase non-receptor type 6)
- NUP62CL (nucleoporin 62 C-terminal like)
- ZNF107 (zinc finger protein 107)
- HERC3 (HECT and RLD domain containing E3 ubiquitin protein ligase 3)
- ALOX12P2 (arachidonate 12-lipoxygenase pseudogene 2)
- NUPR1 (nuclear protein 1, transcriptional regulator)
- PACS1 (phosphofurin acidic cluster sorting protein 1)
- CYP27A1 (cytochrome P450 family 27 subfamily A member 1)
- SPRY1 (sprouty RTK signaling antagonist 1)
- ACBD4 (acyl-CoA binding domain containing 4)
- DBNDD1 (dysbindin domain containing 1)
- NME5 (NME/NM23 family member 5)
- LAMB2 (laminin subunit beta 2)
- LYL1 (LYL1 basic helix-loop-helix family member)
- NXPE3 (neurexophilin and PC-esterase domain family member 3)
- OR7E156P (olfactory receptor family 7 subfamily E member 156 pseudogene)
- STK16 (serine/threonine kinase 16)
- ZFHX2 (zinc finger homeobox 2)
- GAL3ST4 (galactose-3-O-sulfotransferase 4)
- CCDC186 (coiled-coil domain containing 186)
- CCNJL (cyclin J like)
- EGF (epidermal growth factor)
- HS1BP3 (HCLS1 binding protein 3)
- ORAI3 (ORAI calcium release-activated calcium modulator 3)
- SECISBP2 (SECIS binding protein 2)
- CBL (Cbl proto-oncogene)
- MMP9 (matrix metallopeptidase 9)
- SLC4A3 (solute carrier family 4 member 3)
- USP20 (ubiquitin specific peptidase 20)
- ARID3A (AT-rich interaction domain 3A)
- CD82 (CD82 molecule)
- TENM4 (teneurin transmembrane protein 4)
- TIMM50 (translocase of inner mitochondrial membrane 50)
- PPCDC (phosphopantothenoylcysteine decarboxylase)
- NCS1 (neuronal calcium sensor 1)
- CCDC85C (coiled-coil domain containing 85C)
- CABYR (calcium binding tyrosine phosphorylation regulated)
- ARHGAP22 (Rho GTPase activating protein 22)
- NDE1 (nudE neurodevelopment protein 1)
- ZNF862 (zinc finger protein 862)
- ZNF749 (zinc finger protein 749)
- CLBA1 (clathrin binding box of aftiphilin containing 1)
- GMIP (GEM interacting protein)
- LMNB1 (lamin B1)
- RNF125 (ring finger protein 125)
- GPR3 (G protein-coupled receptor 3)
- TKFC (triokinase and FMN cyclase)
- ACADSB (acyl-CoA dehydrogenase short/branched chain)
- HDAC7 (histone deacetylase 7)
- MYLK (myosin light chain kinase)
- ROBO3 (roundabout guidance receptor 3)
- MYL5 (myosin light chain 5)
